CPC006 HEPG2 6H-mk-0591-80.0
Homo sapiens, Enrichr library LINCS L1000 Chem Pert

Set type: genes differentially expressed after treatment with a drug or compound
Resource: https://clue.io/

Up-regulated or higher (71):
PKIG, CCL25, ELK4, ADD3, ATP1B1, DHRS12, DSP, AP3D1, HOXB8, TBC1D1, HEMK1, CA4, PTK2B, SMNDC1, BCR, HEG1, C5, CACNG5, AASS, ADARB1, CYLD, ARHGAP35, HSD17B11, KIRREL1, ASB6,
ACSBG1, CALU, HDAC6, GLP2R, CENPS, BCLAF1, INHBE, ALDOB, HLTF, LAP3, PAX4, DMP1, CARMIL1, ADH5, ARHGEF17, EN1, CEBPD, YJU2, ALDH3A1, CREB1, CLN3, JPT2, SYNGR3, ATP2C1, SLC5A6,
ACSF2, SKIC2, ERBIN, SH3BP5, HEBP1, NABP1, NFKBIE, CDH3, CHD8, FBXL12, ANK2, FER, ENDOU, TAF4, KIF5C, ASAP2, CEP76, ADAMTS7, GABRB3, UTP14A, CAPG

Down-regulated or lower (51):
- SHTN1 (shootin 1)
- CASP10 (caspase 10)
- BAHD1 (bromo adjacent homology domain containing 1)
- CCL22 (C-C motif chemokine ligand 22)
- ITGA5 (integrin subunit alpha 5)
- H2AC11 (H2A clustered histone 11)
- PKLR (pyruvate kinase L/R)
- PSME2 (proteasome activator subunit 2)
- SOX11 (SRY-box transcription factor 11)
- ACRV1 (acrosomal vesicle protein 1)
- BTD (biotinidase)
- REEP4 (receptor accessory protein 4)
- CTNNA1 (catenin alpha 1)
- TUBB6 (tubulin beta 6 class V)
- SLC3A2 (solute carrier family 3 member 2)
- C6orf62 (chromosome 6 open reading frame 62)
- KAZN (kazrin, periplakin interacting protein)
- IDH1 (isocitrate dehydrogenase (NADP(+)) 1)
- CDC16 (cell division cycle 16)
- CEP68 (centrosomal protein 68)
- NPEPL1 (aminopeptidase like 1)
- LDAH (lipid droplet associated hydrolase)
- BMAL1 (basic helix-loop-helix ARNT like 1)
- KIF17 (kinesin family member 17)
- RPL18 (ribosomal protein L18)
- ATOSB (atos homolog B)
- CYP27A1 (cytochrome P450 family 27 subfamily A member 1)
- NQO2 (N-ribosyldihydronicotinamide:quinone dehydrogenase 2)
- IFT122 (intraflagellar transport 122)
- PLXNA1 (plexin A1)
- ZNF10 (zinc finger protein 10)
- SSTR3 (somatostatin receptor 3)
- AFF1 (ALF transcription elongation factor 1)
- HADHA (hydroxyacyl-CoA dehydrogenase trifunctional multienzyme complex subunit alpha)
- APLNR (apelin receptor)
- SPINK2 (serine peptidase inhibitor Kazal type 2)
- BZW1 (basic leucine zipper and W2 domains 1)
- COG7 (component of oligomeric golgi complex 7)
- KIAA0509
- RECK (reversion inducing cysteine rich protein with kazal motifs)
- LHCGR (luteinizing hormone/choriogonadotropin receptor)
- SRC (SRC proto-oncogene, non-receptor tyrosine kinase)
- EPB41L1 (erythrocyte membrane protein band 4.1 like 1)
- CCND3 (cyclin D3)
- CLEC1B (C-type lectin domain family 1 member B)
- SPAG1 (sperm associated antigen 1)
- TRAM2 (translocation associated membrane protein 2)
- KIAA0753 (KIAA0753)
- FYN (FYN proto-oncogene, Src family tyrosine kinase)
- GINS3 (GINS complex subunit 3)
- OR10J1 (olfactory receptor family 10 subfamily J member 1)
